Organism: Homo sapiens
Source: Enrichr library LINCS L1000 Chem Pert
Set type: genes differentially expressed after treatment with a drug or compound
Resource: https://clue.io/

Up-regulated or higher (54):
- ABCA6 (ATP binding cassette subfamily A member 6)
- ACSBG1 (acyl-CoA synthetase bubblegum family member 1)
- ADGRB3 (adhesion G protein-coupled receptor B3)
- APOC4 (apolipoprotein C4)
- APOE (apolipoprotein E)
- ART3 (ADP-ribosyltransferase 3 (inactive))
- ASB4 (ankyrin repeat and SOCS box containing 4)
- ASGR2 (asialoglycoprotein receptor 2)
- ATAT1 (alpha tubulin acetyltransferase 1)
- ATG12 (autophagy related 12)
- ATIC (5-aminoimidazole-4-carboxamide ribonucleotide formyltransferase/IMP cyclohydrolase)
- ATP5MG (ATP synthase membrane subunit g)
- AURKA (aurora kinase A)
- AZI2 (5-azacytidine induced 2)
- BAIAP2 (BAR/IMD domain containing adaptor protein 2)
- BCL7A (BAF chromatin remodeling complex subunit BCL7A)
- BLOC1S1 (biogenesis of lysosomal organelles complex 1 subunit 1)
- BNC2 (basonuclin zinc finger protein 2)
- C9 (complement C9)
- CD6 (CD6 molecule)
- CD84 (CD84 molecule)
- CDC5L (cell division cycle 5 like)
- CDH2 (cadherin 2)
- CDKN2A (cyclin dependent kinase inhibitor 2A)
- CENPF (centromere protein F)
- COPE (coat protein complex I subunit epsilon)
- CRB1 (crumbs cell polarity complex component 1)
- CSNK1G1 (casein kinase 1 gamma 1)
- CXCR1 (C-X-C motif chemokine receptor 1)
- DENND3 (DENN domain containing 3)
- DNAAF2 (dynein axonemal assembly factor 2)
- DUSP14 (dual specificity phosphatase 14)
- EVA1B (eva-1 homolog B)
- FN1 (fibronectin 1)
- GAA (alpha glucosidase)
- GABRP (gamma-aminobutyric acid type A receptor subunit pi)
- GATA3 (GATA binding protein 3)
- GPATCH8 (G-patch domain containing 8)
- GREM2 (gremlin 2, DAN family BMP antagonist)
- HECA (HECA ribonucleoprotein granule regulator)
- HEMK1 (HemK methyltransferase 1, mitochondrial release factors N(5)-glutamine)
- HESX1 (HESX homeobox 1)
- HNRNPH2 (heterogeneous nuclear ribonucleoprotein H2)
- HSPH1 (heat shock protein family H (Hsp110) member 1)
- IGHM (immunoglobulin heavy constant mu)
- INTS3 (integrator complex subunit 3)
- KYAT3 (kynurenine aminotransferase 3)
- LINC00588 (long independently transcribed non-coding RNA 588)
- MIR9-1HG (MIR9-1 host gene)
- MTERF3 (mitochondrial transcription termination factor 3)
- RAB27A (RAB27A, member RAS oncogene family)
- RC3H2 (ring finger and CCCH-type domains 2)
- SCP2 (sterol carrier protein 2)
- ZNF862 (zinc finger protein 862)

Down-regulated or lower (52):
- HOXB8 (homeobox B8)
- IMPDH1 (inosine monophosphate dehydrogenase 1)
- PRUNE1 (prune exopolyphosphatase 1)
- PPP6R1 (protein phosphatase 6 regulatory subunit 1)
- GNPAT (glyceronephosphate O-acyltransferase)
- ANO10 (anoctamin 10)
- DTNA (dystrobrevin alpha)
- GFAP (glial fibrillary acidic protein)
- RALBP1 (ralA binding protein 1)
- KRT16 (keratin 16)
- ANK1 (ankyrin 1)
- NR4A2 (nuclear receptor subfamily 4 group A member 2)
- CLOCK (clock circadian regulator)
- CUL9 (cullin 9)
- TM9SF2 (transmembrane 9 superfamily member 2)
- COQ7 (coenzyme Q7, hydroxylase)
- KDM4A (lysine demethylase 4A)
- GABBR2 (gamma-aminobutyric acid type B receptor subunit 2)
- UBOX5 (U-box domain containing 5)
- ARID1A (AT-rich interaction domain 1A)
- IRS1 (insulin receptor substrate 1)
- PRKCI (protein kinase C iota)
- KAT8 (lysine acetyltransferase 8)
- ALDH3A2 (aldehyde dehydrogenase 3 family member A2)
- H2BC8 (H2B clustered histone 8)
- ARHGEF18 (Rho/Rac guanine nucleotide exchange factor 18)
- CLCNKB (chloride voltage-gated channel Kb)
- NPAS2 (neuronal PAS domain protein 2)
- EPHX2 (epoxide hydrolase 2)
- CASP1 (caspase 1)
- LHX1 (LIM homeobox 1)
- TGFBR2 (transforming growth factor beta receptor 2)
- EZH2 (enhancer of zeste 2 polycomb repressive complex 2 subunit)
- NCKAP1 (NCK associated protein 1)
- LIN7A (lin-7 cell polarity scaffold A)
- CRELD2 (CRELD disulfide isomerase 2)
- ACLY (ATP citrate lyase)
- NUP188 (nucleoporin 188)
- PTPRC (protein tyrosine phosphatase receptor type C)
- GM2A (ganglioside GM2 activator)
- TAX1BP1 (Tax1 binding protein 1)
- MAB21L1 (mab-21 like 1)
- TAF6 (TATA-box binding protein associated factor 6)
- NRXN3 (neurexin 3)
- CCT8 (chaperonin containing TCP1 subunit 8)
- ZWILCH (zwilch kinetochore protein)
- PRAMEF11 (PRAME family member 11)
- PLPP1 (phospholipid phosphatase 1)
- PPP1CA (protein phosphatase 1 catalytic subunit alpha)
- HAVCR1 (hepatitis A virus cellular receptor 1)
- KIR3DL1 (killer cell immunoglobulin like receptor, three Ig domains and long cytoplasmic tail 1)
- ADK (adenosine kinase)

Gene list: CPC013 VCAP 24H-np-006304-10.0
